STK31
Homo sapiens, CM4AI KOLF21J CRISPRi Gene Perturbation Atlas, Harmonizome

Up-regulated genes (255):
ABHD15, ACKR5, ACRV1, ACTB, ADAM18, ADCYAP1R1, AKR7L, AMPD3, ANKRD34A, API5, APOL4, APRT, ARFGEF3, ARG1, ARID1B, ARMH2, ATE1, ATOH8, B4GALNT1, BCL6B, BEST3, BOLL, BSX, C10orf62, C11orf42,
C11orf52, C1orf141, C3AR1, C9orf57, CA6, CA9, CACNG1, CARD18, CBX8, CCDC116, CCDC97, CD52, CD6, CIMIP4, CITED4, CLRN1, CLXN, CNDP2, CNTNAP4, CPHXL, CRYAA, CXCR4, CYLD, CYP1A1, CYP2C19,
DCST2, DEFB119, DEFB131B, DEGS1, DHX58, DLGAP4, DLX3, DMRTC2, DRC7, DYNLRB2, EBF3, EBLN1, ECRG4, EHHADH, EIF1B, ENTPD3, FAM199X, FATE1, FBP2, FER1L6, FGF3, FGF7, FGR, FIGNL1, FOXG1,
FPR1, GABARAPL1, GABRG1, GARIN6, GCNT3, GFRA1, GFRA2, GGN, GJA4, GLUD2, GMNC, GNG13, GOLGA6B, GOLGA8J, GPD1, GPR12, GPR21, GRM6, H3C3, HCAR1, HMGN2, HORMAD1, HPD, HPR, HPS5,
HTD2, IL2RB, IL40, INHBA, IPO4, KCNJ1, KCNJ11, KCNK4, KCNU1, KHDC1L, KIF19, KIF4B, KLHL35, KLRG1, KLRK1, KRABD5, KRT80, LANCL1, LGALS2, LHX5, LIPC, LRRC43, LRRC71, LRRC72, LRRIQ3,
LYZL1, MAGEA8, MAP1LC3A, MARVELD3, MB, MC5R, MDGA2, MMP20, MPP4, MRC2, MRLN, MSC, MUC22, MUC5B, MYG1, MYH6, MYO7B, MYZAP, NAT2, NBPF8, NDUFV3, NFE2, NKX1-2, NMUR1, NOC4L,
NOD2, NOTCH2NLB, NOTUM, NOX1, NPAS3, NPFF, NR5A1, NTSR2, NUGGC, OPRL1, OPRM1, OR2B6, OR51B5, OR52E5, OTOA, PAX3, PCDH8, PGM5, PHLDA2, PI4KA, PIK3R6, PLEKHA8, PNMA6F, POU2AF1, POU3F2,
POU3F3, PRDM1, PRDM6, PRPH2, PRR18, PSG9, PSKH1, PTGS2, PTTG1IP, PXT1, R3HDML, RAB41, RARRES2, RASAL3, RBBP8NL, RBM17, RHBDF2, RNASE9, ROPN1B, RSPO3, RTL9, S100A5, S100Z, SAFB, SBSN,
SELPLG, SGCD, SIGLEC9, SIX4, SLC12A3, SLC22A1, SLC22A14, SLC25A52, SLC27A4, SLC30A2, SLC35A4, SLC41A2, SMAD2, SMCO1, SNRPB, SOX17, SPACA7, SPACA9, SPATA22, SPINK13, SPX, SRPK3, SSTR1, STAP1, STRC,
TAC4, TAP2, TBX10, TCF21, TEAD2, TGOLN2, THEMIS, TMEM132D, TMEM271, TMIE, TMPRSS6, TNFSF13, TRIM10, TRIM69, TRPM5, TRPV6, TXNDC2, UBL5, UCN, UGT1A8, ULBP1, VWA3B, VWA7, WNT16, WNT8B,
ZAP70, ZNF341, ZNF726, ZNF780B, ZPLD1
